Organism: Rattus norvegicus
Source: Enrichr library TG GATES 2020 (part 2 of 2)
Set type: genes differentially expressed in rat or human cells and tissues after a compound
Resource: https://toxico.nibiohn.go.jp/english/

Genes, continued:
Asf1b, Flii, Dpp8, Hsp90ab1, Klf15, Eif2ak4, Mrps2, Gskip, Khk, Id4, C1qbp, Ganab, Pdcd6ip, Chordc1, Nifk, Gfra3, Oaz2, Rpp40, Dglucy, Commd6, Fbxo46, Rpl23, Eif3i, Jchain, Ctsf,
Inhbb, Arhgap42, Dpp7, Khnyn, Farsa, Nrbp2, Atl3, Uap1l1, Cxxc1, Tdh, Ppp1r11, Rbx1, Ppm1l, Pigv, Rbm42, Rpp38, Sox17, Gosr2, Capg, Scpep1, Pde6d, Flrt3, Cnih4, Tmem138, Tm9sf3,
Esf1, Pnkd, Aimp1, Zmiz2, Pih1d1, Myo7a, Osbpl2, Nqo1, Eif6, Tlr1, Mfsd12, Bspry, Rcbtb2, Rpl18, Ammecr1l, Ppil1, Anapc15, Elp4, Ptprf, Senp3, Ibtk, Arl6, Cul3, Hgfac, Med30,
Csrp2, Hmmr, Trit1, Sdr39u1, Grb7, Gstz1, Tmem185b, Lgals3, Cck, C5h1orf122, Thbd, Gpd2, Inip, Dcun1d2, Znrf2, Ccdc86, Slc27a2, Trim28, Zhx2, Mvp, Gpr37, Cdk1, Apoa1, P2ry14, Snrpb,
Fnbp4, Phax, Clns1a, Eif2s2, Trmt6, Hnrnpa2b1, Clcn5, Msh2, Eif4g2, Sparcl1, Esr1, Suox, Cyp4f1, Slc46a1, Tm7sf2, Pip5k1c, Fdps, Umps, Zmat1, Pip4k2b, Apbb3, Stat3, Gck, Sirt7, Sema3d,
EIF3J1, Pex19, Mesd, Eef1akmt2, Fgr, Nbas, Smim24, Zfp282, Rpl22, Actr8, Ankrd46, Pbdc1, Rnf111, Rhbdf1, Id1, Rrp8, Lrig3, Zwilch, Srebf2, Pdrg1, Hmcn1, Cyp26b1, Slc41a3, Ccng2, Fam110c,
Klhl22, Nup93, Nol3, Wdr46, Idi1, Ppp2cb, Naa10, Enpp3, Katna1, Aspdh, Nol12, Ccdc181, LOC100912002, Mitd1, Yipf5, Sectm1b, Snx4, Prmt3, Mcmbp, Nop53, Pla2g4a, Tspyl4, Tcf19, Ccdc91, Tspo,
Gss, Card14, Mapre1, Nr2c2ap, Tm4sf4, Lrp5, Zfc3h1, Ets2, Pmm1, Cabyr, Smlr1, Imp3, Smim1, Slpi, Plcb4, Hdc, Prodh2, Aven, Slc17a2, Sema6a, Avpi1, Sdc1, Sde2, Rbm18, Rnase4,
Adgrf5, Slco1b2, Igfbp3, Mad2l1bp, Mtus1, Pole, E2f2, Ruvbl2, Tmem150c, Pros1, Il1r2, Cptp, Atp13a2, Npdc1, A26C2, Bms1, Ptgr3, Hdhd3, Lysmd2, Wac, Arf2, Nras, Slc41a1, Lrba, Psme3ip1,
Pdia4, Diablo, Maged1, Ipo11, Cd99l2, Atosb, Cimap1b, Faap20, Abca3, Lima1, Trabd, Rps5, Ubiad1, Hgh1, Nat9, Kif20a, Eif4h, Fkbp4, Thg1l, Llph, Ino80b, Kin, Il15, Mat1a, Mycbp2,
Dnase1l3, Clpx, Pop7, Rbpms2, Rdh10, Cth, Nfib, Amigo2, Hspbp1, Cops4, Orc3, Senp2, Il1rap, Fbln5, Gsdmd, Uba3, Stab1, Slco2a1, Cct2, Cdc25b, Rrp9, Ddx51, Mzt1, Btg3, Abcb9,
Slc35e1, Slc25a17, Cavin3, Ecm1, Arhgef19, GM20498, Tnfrsf11b, Apol9a, Rras, Akr7a3, Trib3, Slc44a2, Ankrd44, Myo1c, LOC100911627, Rbm8a, Tlk2, Cxcl9, Mpv17l2, Cd47, RT1-CE5, Rplp2, Ptgis, Cep70, Als2cl,
Rnf4, Trim5, Pamr1, Nucleolin, Sult1e1, Phc1, Nsa2, Gfus, Spag5, Zfp367, Ccni, Zzz3, Tacc3, Nmnat3, Rfxap, Chn2, Gch1, C7h22orf23, Pold2, Sertad3, Ndufa5, Dnajb1, Slc39a11, Pabpc4, Olfml3,
Pex5, Myl9, Cant1, Vbp1, LOC100911030, Med29, Gstm2, Gsta4, Fgl1, Gatm, Vma22, Harbi1, Brox, Slc68a1, Fam149a, Nudt4, Pcsk6, Ppfibp2, Cxcl13, Cyp2d3, Hagh, Nle1, Dlgap1, Tyw2, Alas2, Fitm2,
Nudt5, Ptrhd1, Acss2, Eva1a, Tnfrsf1a, Gstm7, Eif2s3, Btbd1, Xpo4, Fbp1, Echdc3, Siae, Txndc16, Atpaf1, Rnf10, Mmgt1, Cdk17, Nxt1, Cyb5b, Ciz1, Rrp12, Ddit3, Plxnc1, Phkb, Mrpl35,
Eif2b1, Per1, Paox, Inhbc, Pgk1, Dhrs3, Pik3r4, Nup88, Slc17a3, Odc1, Krcc1, Proc, Arl11, Tsr3, Mipep, Ttpa, Mecp2, Mpst, Rgl1, Rpp30, Tgm1, Upb1, Apol7a, Mier3, Plek,
Actr1b, Tmem222, Gamt, Cc2d2a, Nek9, Cmtm6, Slc17a5, Kynu, Dcaf15, C7h19orf25, Spryd4, Ihh, Atp11c, Gtf2f2, Fubp1, Wdr43, Hsd11b2, Jam3, Pon2, Hycc2, Il13ra2, Nat10, Trmu, LILRB4A, Scrn2,
Bst2, Mrpl51, Gmfb, Pcsk9, Ube2g2, Chmp1a, Fggy, Nid2, Ncoa5, Sec23b, Gprasp2, Obi1, Tor1aip2, Plrg1, Clec11a, Nufip2, Mettl13, Rcan1, Slc1a5, Rbm17, Rps6ka3, Zfp467, Glyctk, Slc22a17, Qdpr,
Ribc1, Snx15, Tchp, Sumf2, Nudt22, Acadvl, LOC102553824, Grhl1, Morf4l2, Rae1, Acly, Dhx30, Clu, Hnrnpa1, Dlg3, Coq8a, Tsen54, Snrpf, Gemin6, Cks1b, Srd5a3, Rbpms, Kdm8, Vegfa, Ca8,
Ago2, Swi5, Dync2li1, Trim25, Jmjd6, Abcc6, Gemin4, Dpm2, Tmem50b, Tbc1d23, Vill, Coq10b, Lurap1l, Ntpcr, Krt87, Med7, Aldoa, Haao, Dcps, Ppp2r1b, Acads, Sigmar1, Fahd2a, Kif3a, Reg3b,
Zfp672, Rpl7l1, Pcca, Rem1, Mgll, Atg13, Srp19, Racgap1, Arfip1, Wfdc21, Golph3l, Pno1, Slc30a6, Fam91a1, LOC102555400, Dbndd2, Cxcl16, Sugp1, Hmgcs2, Pcsk5, Rmdn2, Aen, Mif, Bdh1, Clec2d2l2,
Tmem53, Ptcd2, Slc60a2a, Hpgds, Scamp4, Pxk, Stard4, Utp15, Flcn, St3gal1, Kdr, Selenbp1, Zfp180, Coro1c, Pus3, Cdh11, Nmral1, Asgr2, Steap3, Rdx, Gne, Thyn1, Rnf13, Lrrc57, Nol6,
Raph1, Socs3, Ttc9c, C5h1orf210, Gns, Mettl5, Timm21, Sult2b1, Afg2b, Cacna1f, Gcdh, Nip7, Timm10b, Lpar6, C9orf72, Dnajc10, Sfswap, Fcf1, Creb3l3, Eif2s1, Rnf11l2, Nosip, Unc79, Ptges2, C1qa,
Akr1c8, Snapc2, Cnpl, Fsaf1, Vav2, Shank2, Ermard, Rbm39, Mex3c, Il11ra1, Ift57, Sart1, Coasy, Pex11a, Arrdc3, Smim11, Atox1, Gpn3, Sf3b3, Polr2d, Gjd3, Ces1e, Rasgef1b, Wtap, Spag9,
Wfdc2, Nmt2, Lss, Ccdc32, Hyi, LOC102557498, Hsd17b11, Fxr1, Pa2g4, Vezt, Eci1, Polr2e, Slc16a6, Rnf7, C8h15orf61, G0s2, Slc9a9, Lpin2, Eef2, Rasd1, Ube2t, Cdc42se1, Fam107b, Plg, Jmjd8,
Cyp2d4, Lpl, Hmox1, Ca5a, Csnk2a2, Gdf11, Trappc5, Mex3d, Arap1, Gfm1, Selenow, Atp1b1, Slu7, Smg9, Sigirr, Cstf2, Sel1l3, Gpr68, Vps36, Naa15, Npas2, Mtpap, Gstp1, Fads2, C2h1orf162,
Adipor2, Epm2aip1, Tax1bp3, Mad1l1, Hsd17b4, Mrpl33, Prcd, C13h1orf53, C16h8orf48, Rbm15b, Ddb2, Lipc, MOBQ4, Ift140, Spc24, Slc29a1, Tmem120a, Tpp1, Wdr74, GM13377, Paip2, Zfp874b, Rpl18a, LOC100909491, Adgra3,
Retreg2, Ifitm3, Shq1, Bnip1, Urm1, Rlf, Mfsd6, Ttc39b, Aldh1b1, Cep152, Cebpd, Rab40b, Sorl1, Faap24, Ttc1, Hyls1, Bag5, Gpr137b, Lin37, Pus7l, Anp32b, Vma12, Ift81, Mdm4, Gpnmb,
Wdr73, Rab22a, Pard3, Man2b1, Cebpb, Tma16, Mdfic, Pmvk, Copz2, Hus1, Snx7, Ociad2, Zfp385a, Polr2g, Ubqln4, Itga5, Rala, Atp6v0d1, Isoc2a, LOC100910558, Nop14, LOC100911033, Alkbh1, Kifc1, Fabp5,
Srp68, Fasn, Arhgef15, Zfp207, Mrpl17, Bysl, Hadha, Sik2, Slc52a2, Txnrd1, Exd2, Sdha, Mki67, Uchl3, Ubac1, Esm1, Ccnb2, Ca14, Insig2, Pcgf5, Ca3, Qprt, Palmd, St8sia3, Dcaf5,
Pgs1, Fam222a, Zfp958l1, St6galnac2, Pgpep1, Sipa1l2, Mrpl40, Nop9, C15h14orf119, Rps15a, Tmem63b, Nr3c1, Tab1, Pabpc1, Grwd1, Prmt5, Gnl2, E2f1, Sfr1, Wdr48, Exoc3l2, Creb3, Galk1, Scn1b, Ero1a,
Map3k20, Zbtb9, Slc26a1, Clec1b, Enpp1, Me2, Zswim7, Emp1, Ano9, Cdc23, Emc1, Psmd13, Nat8f4, Igf2bp3, B3glct, Gstt1, Fdx2, Hacl1, Sez6, Parn, Ptdss2, Man1b1, Gpx1, Smim15, Il1rn,
Aldh3a2, Kat2b, Hnrnph1, Sel1l, Slc7a6, Dus1l, Khdc4, Islr, Irf3, Il6st, Eepd1, Chpf, Armc6, Cct5, Nudcd2, Esrrg, Slc6a12, Lmo7, St3gal6, Arhgap35, Acp1, Swsap1, Gucy2c, Zc3h8, Cdv3,
Rassf3, Cpb1, Tusc3, Nectin2, Exosc4, Ldlr, Riox1, Tomm34, Vwf, Lrrc59, Ppid, Utp3, Aspm, Procr, Hgs, Ly96, Ptgr1, Ugt2b15, Slc9a6, Sppl2a, Ppwd1, Las1l, Zmynd19, Ccdc43, Use1,
Prkci, Akr1c1, Aldh1a1, Rnaseh2c, Hykk, Aldh1l1, Ufl1, Alg12, Cetn2, Gfpt2, Rnps1, Actr1a, Negr1, Mgat4b, Aatf, Cx3cl1, Kmo, Pnpt1, Rnasel, Tbcc, Aftph, Spring1, Fkbp1a, Tcn2, Pstk,
Prss32, Txndc9, Wdfy2, Cct8, Fcna, Senp1, NCR3-PS, Sf3a1, Mrpl45, 6430548M08Rikl, Prelid3b, Phb2, Unc119b, METTL7A1, Tufm, Mal2, Aamdc, Sugct, Chic1, Mbnl1, Psmc4, Zfand4, Polg, Rapgef4, Ash2l,
Kif26b, Nfyb, Pcmtd2, Gcgr, Mturn, Pabpn1, Xbp1, Rbm25, Zfas1, Zfpl1, Zfp511, Plcb3, Glyatl2, Rhob, Exosc3, Clic4, Ak2, Atpsckmt, Cep57l1, Aga, Actmap, Klf6, Nbn, D2hgdh, C12h12orf76,
Crebzf, Ptprb, Lonp2, Rpl13a, Phospho2, Ppp1r8, CGCT, Sesn1, SCPRO2, Pprc1, Pcbp4, Bag6, Rita1, Tfpt, Stk11ip, Ptpn21, Angptl3, Veph1, Sulf2, Sik1, Nfkbid, Hgsnat, Ccdc66, Palld, Bola2,
Gnas, Fam135a, Slc37a4, Brd10, Prune2, Ppia, Large1, Rin2, Cct3, Upf3b, Sepsecs, Psmb5, Polr1e, Mettl22, Nme6, Mpzl2, LOC100909928, Mmachc, Hpn, Abcf3, Col12a1, Bbs1, Trim2, Phtf2, C9h2orf69,
Icoslg, Spc25, Prps1, Mdp1, Alg13, Serpind1, Azgp1, Atp6v1a, Sec14l2, Rchy1, Arsg, Reep3, Heca, Fdxacb1, Bnip3, Mdn1, Eri2, Homer1, Crcp, Smpd2, Msrb2, Tob1, St6gal1, Fam76a, Odf2,
Tmem161b, Plin2, Ecscr, Ttc32, Il1rl1, Pinx1, Atp6v1f, Hpse, Ift74, 2810025M15Rikl, Pdxkl1, Cyp4f5, Lama2, Arl6ip1, Asb5, Plscr1, Arhgap1, Prmt7, Haus8, Acsm1, Adgre1, Slc22a25, Eid2, Aig1, Smim20,
Exosc8, Gbgt1, Zcchc9, Timcc, Spint2, Rpa2, Abhd15, Ggta1, Eef1e1, Fam174a, Tgfbr2, Ccnk, Wac-ps1, Cyp1a2, Ano10, Slc39a4, Inmt, Bckdha, Slco1a6, Nob1, Pon1, Pcdh17, Chmp6, Slc12a4, Ppp3cc,
Banf1, Rad1, Tkt, Bloc1s5, Myg1, Cnot11, Yeats4, Wdr54, Lpin1, Sv2b, Coro7, Col6a2, LOC102548199, Nup54, Srd5a1, Acad9, Pbx3, Uba5, Eef1g, Chac2, Taf6l, Mettl15, Elovl5, Casp12, Utp4,
Repin1, Chrnb1, Cdo1, Ppdpf, LOC100912093, Rabgap1l, Cdca2, Aspg, Bbs5, Smyd5, Mplkip, Rhbdd1, Itih1, Vipr1, Cavin2, Clec12a, Zfp770, Lrrc40, Pde3b, Mlxipl, Fyb1, Aimp2, Zkscan1, Aph1bl2, Fen1,
Trmt1, Tut7, Fzd1, Ednrb, Ddx39a, Lrrc28, Gpcpd1, Fdxr, Glyat, Cyp2t1, St6galnac6, Brk1, Zfand2b, Cpq, Slc22a7, Pfn1, Asap2, Pcbp2, Cdk4, Snapc3, Pm20d2, Fmo3, Psen2, Pgcka1, Mef2c,
Sting1, Nup58, Ptpn23, Acacb, Acbd4, Iqcc, Ngrn, Armcx3, Ptrh1, Ift38, CBM2, LOC100913005, Donson, Mapk9, Snrnp48, Bmper, Otud6b, Amt, Rrp7a, Rtp4, Tlcd4, Ddx52, Pcid2, Trim65, Fam98b-ps1,
Ddx6, Kyat3, Reg3g, Tmem97, Kctd5, Nop16, Idh1, Rangrf, Mrm3, Aktip, Dram2, Ppp4r2, Gpr155, Zfand2a, Scd, Atp6v1d, Espl1, Tjp3, Atosa, Slc27a5, Fam220a, Arfip2, Cyp8b1, Ptms, Cdc16,
Atrn, Snapc5, Taf1b, Eef2k, Prpf3, Gnl3, Epb41l5, Gja5, Hdac2, Mocs1, Ogfr, Slc20a2, Zfyve21, Txlng, Sugp2, RPL31-PS25, Marveld1, Nop56, Satb2, Ctf1, Tgoln2, Sh3gl3, Slc10a1, Zswim6, Dhx38,
Afm, Cops2, Hdac6, Emilin1, Clec9a, Adamts7, Abat, Dbi, Kng2, Eif2a, Lgalsl, Cyp39a1, Taf12, Mthfr, Ube2v2, Noc2l, Sdad1, Fam167b, Polr1c, Tnfrsf21, Top1, Tyms, Pxylp1, Ctsa, Fbxl20,
Naa60, Lyrm2, Secisbp2l, Ptprz1, Aloxe3, Zfp787, Wdr45b, Hdgfl3, Prss23, Trmt112, Aifm1, Colec11, Ehd3, Whr1, LOC100910286, Vps11, Smg8, Gpatch4, Ulk1, Sult1c2a, Manea, Zeb2, Stab2, Bub1b, Igsf23,
Cnot6l, Gypc, Edc4, Hao2, Gna12, Cdkn2c, Caprin1, Ypel2, Slc6a6, Prkrip1, Lamtor3, Acox3, Vasp, Uck2, Them7, Cpz, Zfp36l1, Rpl7, Itm2b, Macrod1, Atraid, Ino80e, Xkr8, Erp44, Lcmt1,
Ifi44, Ddx20, Acss3, Mavs, Sh2b1, Med10, Adi1, Ppp6r2, Itpk1, Rps8, Cwc22, Dynlt3, Aldh4a1, Zfp236, Pdcd6, Aadat, Gas5, Tbc1d31, Galk2, Cdk7, Anxa7, Dgkd, Anxa6, Cdyl, Elp5,
Exosc10, Prxl2a, Eif3l, Hectd2, Papss2, Arpin, Csnk1g3, Med21, Mab21l2, Cpped1, Reps1, Myzap, Tekt1, Timm29, C2h5orf22, Tshz2, Nhsl3, Wars1, Cops5, Akr1a1, Abcg2, Ipo5, Me1, Eif2b3, Ube2h,
Adam11, Tomm20, Dab2ip, Hnrnpf, Yipf3, Tpm3, Katnbl1, Zmat2, Il18bp, Rwdd3, Ndufaf4, Aida, Rbm48, Acadm, U2af1l4, Letm1, Dscc1, Arid5b, Pagr1, Sucla2, Trim47, Tmem68, Get4, Pank3, Gpr146,
Prelp, Itpr2, Luc7l1, Tyk2, Znhit3, Sf3b2, Tmem79, Trmt61a, Magohb, Ube2l3, Hars1, Msmo1, Nolc1, Hip1, Gdap2, Bmal2, Rft1, ZNF436, C1h19orf48, Ccdc127, Shmt2, Galnt4, Plpp2, Plpp5, Cd93,
Srxn1, Ppp1r3b, Ubash3b, Helq, Arpp19, Bmp4, Phf6, Sptan1, Naaa, Mbd2, Mcm6, Wrn, Cgn, Leng1, Atp9a, Krr1, Mphosph6, Tnfsf13, Sys1, Prkar1a, Pals2, Snrpa1, Acat2, Ppil4, Rps11,
Pank1, Gnb1, Setd4, Crem, Osbpl1a, Spats2l, Tkfc, Ipo13, Mtx1, Slc19a1, Dtwd1, Arhgap6, Bbs4, Thumpd3, Bcat1, Dmpk, Rida, Sfpq, Tk2, GM4961, Arrb1, Abcd1, Fga, Tmem234, Mat2a, Btd,
Rbm33, Thrb, Smyd3, Stat5a, Hoga1, Abca8, Pdp2, Ltbp4, Zfp593, Awat1, Ncapd2, Elp6, Cxcl2, Orm1, Omd, Rpl6, Add3, Zfr, Crat, Cltb, Tmem11, Slc4a1, Slc4a4, Rgp1, Nopchap1, Gmps,
Ric8a, Akt1s1, Nupr1, Cmpk2, Uroc1, Plbd1, Serpine1, Selenom, Mrpl47, Myd88, Babam1, Tmem88, Aldh5a1, Cyp2c23, Rb1, Ankh, Stra6l, Eif3f, Hacd2, DSG1A, Polr3a, Fam76b, Ppcs, Gulp1, Lap3,
Abcg8, Farsb, Dctn5, Polr3d, Rnf41, Mccc1, Cryab, Baz1a, Dpcd, Tmem237, Lrp1, Tmtc1, Acot13, Gpx8, Pin1, Dync1h1, Kcmf1, Pced1b, Ufd1, Col5a1, Xtbd1, Wfdc3, Pdhb, Rbsn, Mafb,
Ybx3, Pde4dip, Sod2, Arfrp1, Sirt5, Bfar, Rpl14, Cyp51, Rad17, Nampt, Sds, Borcs8, Akap5, Knstrn, Mpv17l, Pclaf, S100a10, Dhx37, Ctnna3, Gpr107, Popdc2, Qtrt1, Mgp, Eif3a, Hltf,
Thrsp, Mims2, Adamts4, Vxn, Cops9, Wfdc1, Ethe1, Ptpn2, Nqo2, Bcl6b, Med19, Ch25h, Zfat, Mreg, Kpna4, Ccdc28a, Fstl1, Hspa14, Pelo, Pxdn, Coa7, Slc17a1, Cfd, Tnfrsf26, Surf6,
Thnsl2, Atf4, Macrod2, Isoc1, Lyst, Ccnb1, Tmem38b, Ccdc134, Tor2a, Pms2, Ttk, Card19, Eola1, Mapk1, Twf1, RPS3A1, Mpc1, Rrp1, Nol7, Tceal9, Mbd1, Krt79, Enpp2, Fabp7, Lyrm1,
Jrk, Net1, Cyp2e1, Cep78, Hnrnpl, Zcchc10, Gadd45b, Brix1, Bckdhb, Dapk2, Tbc1d14, Inhbe, Mtmr6, Crebrf, Fbxw9, Cpsf7, Psmg4, Entpd5, LOC100912449, Aqp1, Serpina3m, Cd82, Flot2, Tmem135, Scly,
Rpl27a, Kyat1, Rdh14, Bop1, Ppil3, Cyb5a, Ulk2, Yrdc, Nrep, Meis2, Enpp5, Plvap, Ube2j2, Pfdn5, Gucy1b2, Letmd1, Il16, Agxt2, Pik3c2g, Nup85, Nudt12, Pla1a, Sf3a3, Ipo7, Lancl1,
Ubr3, Top2a, Tspan7, Wdr75, Smarca5, P2ry2, Ppan, Ackr4, Fndc3b, Rpl12, Ncaph, Gba1, LOC100912305, Parp9, Prkaa1, DENN2B, Chka, Arhgef28, Tmbim6, Ablim3, Rac1, Acadl, Cyb5r3, Per2, Cdk2ap1,
LOC102552343, Eogt, Ppm1g, Pdzph1, Col6a1, Fbxl5, Ube3a, Adhfe1, LOC102547700, Dmtn, Adra1b

Set: 24hr cycloheximide
